Gene list: CPC006 A375 6H-tl hras26 brd-k01877528-10.0
Species: Homo sapiens
Database: Enrichr library LINCS L1000 Chem Pert
Set type: genes differentially expressed after treatment with a drug or compound
Resource: https://clue.io/

Up-regulated or higher (45):
- AASS (aminoadipate-semialdehyde synthase)
- ABCA4 (ATP binding cassette subfamily A member 4)
- ADH5 (alcohol dehydrogenase 5 (class III), chi polypeptide)
- AK2 (adenylate kinase 2)
- APC2 (APC regulator of Wnt signaling pathway 2)
- BCLAF1 (BCL2 associated transcription factor 1)
- BIRC2 (baculoviral IAP repeat containing 2)
- CACNG5 (calcium voltage-gated channel auxiliary subunit gamma 5)
- CALCRL (calcitonin receptor like receptor)
- CCDC92 (coiled-coil domain containing 92)
- CDC42EP1 (CDC42 effector protein 1)
- CDKN2D (cyclin dependent kinase inhibitor 2D)
- CEP104 (centrosomal protein 104)
- CEP76 (centrosomal protein 76)
- CETN1 (centrin 1)
- CSF3R (colony stimulating factor 3 receptor)
- DGCR11 (DiGeorge syndrome critical region gene 11)
- DHTKD1 (dehydrogenase E1 and transketolase domain containing 1)
- DICER1 (dicer 1, ribonuclease III)
- EDA (ectodysplasin A)
- ELAVL1 (ELAV like RNA binding protein 1)
- FBXO9 (F-box protein 9)
- FLJ42627 (uncharacterized LOC645644)
- GLP2R (glucagon like peptide 2 receptor)
- GPR22 (G protein-coupled receptor 22)
- GRN (granulin precursor)
- HOMER2 (homer scaffold protein 2)
- HSP90B1 (heat shock protein 90 beta family member 1)
- IGHM (immunoglobulin heavy constant mu)
- JPT2 (Jupiter microtubule associated homolog 2)
- KIF18B (kinesin family member 18B)
- KIRREL1 (kirre like nephrin family adhesion molecule 1)
- LAP3 (leucine aminopeptidase 3)
- NOTCH1 (notch receptor 1)
- ODAD2 (outer dynein arm docking complex subunit 2)
- PHKB (phosphorylase kinase regulatory subunit beta)
- PSMA2 (proteasome 20S subunit alpha 2)
- PTK2B (protein tyrosine kinase 2 beta)
- REG1CP (regenerating family member 1 gamma, pseudogene)
- SIRT3 (sirtuin 3)
- TBC1D1 (TBC1 domain family member 1)
- TLCD3A (TLC domain containing 3A)
- UTP14A (UTP14A small subunit processome component)
- ZC3H7B (zinc finger CCCH-type containing 7B)
- ZNF586 (zinc finger protein 586)

Down-regulated or lower (9):
RPN1 POP4 CALU AOX1 USP1 HROB LINC01565 COPB2 DHRS2
